# CPC017 MCF7 6H-h 89 dihydrochloride-10.0

Organism: Homo sapiens
Source: Enrichr library LINCS L1000 Chem Pert
Set type: genes differentially expressed after treatment with a drug or compound
Resource: https://clue.io/

Up-regulated or higher (36):
CDH3, ADH5, FAM120A, CBFA2T2, CACYBP, DNTTIP2, EIF4B, HLTF, CCR9, ATP6V0C, BATF, SPP1, CIZ1, CA4, CASKIN2, CHRDL1, CLTA, CA12, NOTCH1, GHR, CDC5L, CR2, HLF, NAXD, ATP9A,
HEBP1, GNAI3, EHD1, CDC20, DSG2, EP400, SORBS3, STX1A, C6orf62, SLC27A3, ITPR1

Down-regulated or lower (21):
AKAP17A, ANK2, CD164, COCH, DMAC2, DPF2, FBXO21, FKBP1A, ID4, ITSN1, KCNJ12, MBD3, MYBL2, NAV2, NEU2, NPM1, NRAS, RBKS, STAMBP, TAPBPL, TEAD3
